Organism: Homo sapiens
Source: Enrichr library Sciplex Drug Perturbation Signatures 2025
Set type: genes differentially expressed after treatment with a drug or compound
Resource: https://jaspar.elixir.no/

Up-regulated or higher (500):
AAGAB, KHSRP, COX8A, APPBP2, STC1, CNOT9, ZNF217, SLC12A2, RSL24D1, MYO5A, CLDN3, SLC5A3, DENND5A, CXXC5, NBPF11, PPP1R15B, ARSG, TPBG, AKAP11, FAM120B, BTN3A3, ASCC1, CAP1, RPN1, RAB10,
LY6E, ELAPOR1, LONP2, TP53, SEMA3C, SLC35E2B, MORF4L1, ZCCHC7, CAPNS1, BICD1, CHD4, BRK1, P4HB, CDCA4, TMEM87B, URI1, MAGI3, SFTPA2, DSPP, RSF1, APOD, EEF2, XKR6, SH3BP5, HMCN1,
NEK7, SMIM44, PDIA3, DDX46, CDC14A, SATB2, RPL30, INO80D, ARSD, GAB2, UBE2K, EIF4H, CUX1, KMT2E, GTF2A1, TFF1, COX7A2, TGFB2, TPCN1, CCDC138, UCP2, NIBAN2, SMARCA4, HLA-E, ZMYND11,
EEIG1, FMN1, EEF1A2, ANKRD52, GAPVD1, RNF150, ZMIZ1, DEGS2, SET, RTF2, GTF3A, MSI2, HSPA9, IMMP2L, GANAB, KIF13A, QRICH1, PABPC1, VPS13A, EPHA4, SLC7A2, CALR, YWHAB, PTTG1IP, SDC4,
SPPL3, CDK8, ANKRD17, RPN2, THOC1, CACNG4, CSTF1, ZNF335, GNB1, RAD23B, EIF4G3, ZFHX3, KAT6B, SEPTIN11, INO80, GNAS, ABHD17C, TRIP12, GTF2IRD1, RPLP1, SEC23IP, CTNND2, DCBLD2, ASAP2, WASF2,
AKAP1, ARPC2, NCOA3, UBE2H, OSBPL2, ATXN7L1, CFLAR, CABIN1, FLNB, SLTM, SMARCA2, TMEM168, PHTF1, DYNC1H1, OSBPL8, HMGN1, SUGP2, IQSEC1, EMC3, SGCG, GON4L, FOXO3, RPS13, ARF1, B4GALT5,
AREG, GMDS, TOB1, TRIM33, GNAQ, MYL6, ANKAR, MYO5B, PRKCA, NEMF, RNF19B, MARVELD3, PPIB, NCKAP5, WWP1, ITGB5, PPM1G, DCAF5, BASP1, TGOLN2, LYPD6, LMBR1, VPS72, NT5C2, MAPKAP1,
OSGEP, GAPDH, FXR1, DHX40, DNAJC13, ABL2, ITSN2, UBA3, MEIS1, MYO5C, GALNT15, ARMC9, TACSTD2, DOK7, THRB, CDKL5, KPNB1, PLIN3, LOC102724023, MGAT5, MRTFB, MACC1, CDC42BPA, CNKSR3, WAPL,
STYXL1, RAD23A, SLC7A1, VEZT, TMEM64, ACOT7, UBC, MNX1, WDR20, SMYD3, SUMO2, MED13, TASP1, TRPS1, SMIM14, DST, DNM2, BBX, PDE4D, ITGA2, TXNDC12, ANKRD13D, GATAD2B, FBXL5, CBL,
BPTF, ACTG1, RALGAPA1, FOSL2, YLPM1, UBR3, CCT5, SEMA4B, LIN54, PICALM, NDUFB9, OTUB1, MBD5, LAMP2, UBE3A, PSMC5, TASOR2, CDPF1, ELF3, TACC1, DCAF7, ACBD3, PITPNC1, RPL23A, HLA-C,
RAI1, WDR11, RMND1, SCAMP1, SPINT2, OSBPL9, ATAD2B, RPL13A, MAP4K3, PDCD6IP, PTBP2, HACD3, PALLD, SYNE2, ATP5F1E, ERBB3, ADNP, HDLBP, ANAPC5, ANLN, NUDCD3, FANCC, BMPR1A, JAK2, ABAT,
GSK3B, AP4E1, SYTL5, PMEPA1, POLR1A, ZFAND3, PPP1R13B, SESN2, ADIPOR2, FKBP4, TMED10, APRT, TBX2, RNFT2, RPLP0, PRKCE, EHMT2, HM13, NUP93, ABCC3, RBM47, SERPINA3, ABTB2, LARP1, ADGRG6,
CST3, RDX, NFATC2IP, TMEM120B, PIGT, RET, SMARCC1, CPT1A, KDM5B, HRNR, EARS2, RNFT1, CLTC, TLK1, ZNF592, PRKD2, MON2, PPP2R2A, NRDE2, ARTN, IFI6, CAPRIN1, UNC13B, PLCB4, BOD1L1,
DGKD, METRN, RPS2, RRP1B, GPATCH2, PTPN14, LGALS3BP, FLNA, PHACTR2, PRRC2C, EIF2AK2, VAV3, CCND1, HECTD1, RNF115, MALRD1, LONRF2, WDR26, TIAM1, RPL37, SYNPO2, SPIDR, GCN1, SLC39A6, SYT1,
NDFIP1, MACF1, CCDC125, RPL10A, CD151, EZH2, SYTL2, EID1, ARB2A, MTIF2, CRTC1, CAPN7, GDE1, CMYA5, ULK2, GSE1, MLEC, NRP1, UBE3C, TXNIP, ARHGAP5, PPFIA1, SETD2, SLC25A2, CDC73,
BMP7, TMPRSS4, UGGT1, MAP3K2, SFXN1, CHSY1, PERP, WDFY3, DCAF10, ERCC3, NACC1, LOC112694756, HNRNPAB, PEAK1, NR2C2, ARHGAP24, CWC27, CHURC1, PLOD3, RC3H1, XPO1, PACS2, PAN3, GREB1, INPP4A,
GTF2I, UBE2I, HDGF, CNOT4, EXD3, TMEM131, EIF1, TOPBP1, PFKL, ESR1, SCFD1, DSCAM, IMMT, INVS, NUP107, MLPH, FKBP8, RPL37A, ASAP1, SESN1, UTP20, ACTR2, RTN4, USP8, MAML3,
TRIM37, MAVS, MYO10, NHERF1, FNDC3B, PRRC2B, PAPOLA, LRPAP1, XPNPEP3, ATP2B1, VAV2, ABL1, MYH14, ZMYM4, ATXN1, EPS15, GALNS, PPM1E, CSDE1, SAFB2, MTHFD1L, ACYP2, SULT2B1, ENO1, RPL27A,
HSP90AB1, NRF1, PTPN1, AARS1, FTH1, ATF7IP2, ROCK2, CNNM2, NOS1AP, SLC1A5, GART, USP13, TBC1D5, ABHD12, UBE2B, GLG1, SHANK2, ZFP36L2, ZMYND8, CALCR, MYB, WASL, SPATS2, GALNT3, ECPAS,
NPLOC4, GORASP2, TNRC6A, ZFC3H1, ELP2, NFE2L2, RPS23, FNBP1, PREX1, RAPH1, RHOBTB3, LRIF1, KDM2B, DOCK7, TRIM4, EPB41L5, PTPRE, NUFIP2, ARHGAP35, IRS1, RIC1, CCDC7, HYCC2, PSMD1, PRSS23

Down-regulated or lower (499):
IQGAP1 RPL14 USP33 NEBL MAGT1 RARS1 TPM4 LSM14A DNAJC1 TET2 FAM193B CPA6 NDUFS1 THSD4 SREBF2 SLC25A43 LURAP1L ATP8A2 CALU SCAPER NALF1 MPP2 SUPT16H MGP RYBP
MXD1 FOXA1 SASH1 DICER1 MGRN1 TXNRD1 KDM3B SNRNP200 PDE7A DCAF1 EIF3A NUDC ANXA2 HUWE1 ELOVL2 STOX2 AOPEP SULF2 JUP HNRNPR CLU SERINC1 ASL VMP1 ARHGAP26
SEC11A LRBA MLXIP PKM CLSTN2 FOXP1 TRAPPC8 PRKCH KCTD13 MYOF SYAP1 PPM1H TPI1 SIPA1L3 NAA15 KLHDC10 MACO1 EIF4G1 RIOK3 UQCR11 SNRNP40 SWI5 SLC75A1 MTSS1 THBS1
CDK13 EYA3 RBFOX2 TAC4 MAP3K4 LRP10 GPS2 SKA2 SUCLG2 SPTBN1 PPP2R5C EVL MCM9 NINJ1 ERBB4 FBXO42 PPP1R2 CASK NXNL2 AGGF1 CBX5 ADAMTS19 PPP2R2D RINT1 PDS5A
CANX PCGF6 RNF114 PJA2 STAT1 RBM39 GPC6 TPR CMSS1 MPZ CCSER1 ENSA RPRD2 SLC38A2 ESYT1 MESD MAP3K3 TFG UBAP2L VANGL1 RPS24 PDE6D MEF2A DPY19L4 RPL11
TMEM164 IGF1R ATP5MF TOP2A SLX4IP RPL8 HSPB1 MECP2 GINM1 RPS21 S100PBP ZBTB7A CAPN8 RNGTT MED29 CD24 TUBB4B PCDH7 SELENOI CHD6 PLXNA4 WWOX SMCHD1 PIKFYVE ARL15
B4GALT1 PDIA6 VPS53 MMAB STIL OLA1 TBC1D9 NSFL1C MBTD1 SCAI GSTK1 USP14 CLIC4 NOP56 ARMH3 SENP1 HERC1 PATJ AFG2A HSP90AA1 ATRNL1 ARID4A SYT10 NCOA2 CRACD
ERP29 MYH9 ZNF367 KDSR MFSD11 TSEN2 KIDINS220 AGR2 EDF1 MUC16 ERBIN PHF12 FNDC3A DOP1B CHEK2 TOB2 ZNF609 JMJD1C SERF2 GFRA1 NFAT5 KRT80 PBX3 TP53BP1 TOM1L2
TRIM44 ASCC3 ZNF804B KRT8 INPP4B CSE1L SCAF11 SLC24A3 BARD1 TOR1AIP2 MACROD2 TRIP11 ALCAM ARHGEF3 HID1 RUNX1 PHACTR4 DOCK1 RPS17 POLR2A PTPN4 WEE1 NECTIN2 ORAI2 PXDN
FAF1 CTNNA3 PSMD12 DDAH1 MTPN SNW1 DIDO1 PRDX5 MREG CPLANE1 SETD1B DDX3X MRTFA SOD2 GPATCH8 EEA1 MYO1B CLOCK UBL4A THEM4 ZRANB3 MPG WDR47 ACP6 ZC3H14
AGAP1 BCAR3 MCC USP22 TIMELESS PFDN4 CAMKMT RAB7A FBXO33 CCDC47 MECOM FBP1 RB1CC1 RBM33 SLC25A30 CAMSAP2 COBL AAK1 RPS6KB1 DIAPH3 PABIR2 UST UVRAG SLC38A1 DNAAF9
SPECC1 GAN FBXL20 BFAR EIF3D ERI3 TRRAP GLCE TNRC18 PTGES2 PLEKHA7 TET3 BMS1 OSBPL10 ELOF1 NCAPD2 VPS8 PEX14 REV1 RALY REPS1 TBL1XR1 ACBD6 RBM6 RNF168
LMNA TAGLN2 SIPA1L1 PCNT ASF1B PA2G4 CTPS2 NME1 SERINC5 SRSF4 UMPS CSTPP1 ZSWIM6 ZNRF1 DAAM1 CHD7 TUBD1 PSMB2 POU2F1 TPX2 DHDDS GTF3C4 RPS6 GPR137C SPTSSB
KPNA3 SRGAP1 SLC16A6 RHEB BCAS3 NCOR2 TMEM131L DDX17 VCP PSD4 NELFB PNISR REL PGRMC2 HOMER1 HS3ST3A1 MAST4 USP15 ZMYM2 RAD51B MMS19 AFF4 LRIG1 CYP1B1 UQCRC2
LARGE1 RBPJ MACROH2A1 TMEM205 RNASE12 EP400 CDKAL1 HOOK2 ZNF346 HIF1A RACK1 DAGLB AGR3 VWA8 APBB2 CD9 LMTK2 NF1 GATAD1 PCMT1 TMEM65 DSTYK QTGAL TMCC1 LDLR
USP37 TAPBP RAD21 BRWD1 GOLGA2 YAP1 CARMIL1 MYO1E VCL BIRC6 SKAP2 LIN52 CCT2 TRA2A FKBP15 VSIG10 ITCH CADPS2 BLTP1 NHSL1 ITPRID2 KLF3 DGKH LRMDA UGDH
RFWD3 R3HDM1 LGALS12 SMC6 RPL35 SFPQ NUCKS1 ENTREP1 DLG5 BCAP31 PSMD6 CDC50A COPE TMBIM6 MPP7 CENPF ZNF644 MAP3K5 SLC31A1 SMURF1 SPPL2A FCHSD2 ATP5F1B GNGT1 EXOC1
HDAC8 BLTP3A NOP58 RNF130 STX12 PPM1D SNX5 NRIP1 RGS6 TCF7L2 CD63 PTPRK THOC7 TPM1 ZDHHC20 APMAP ZNRF2 CMTM6 KDM1A RAB1A RAPGEF1 RPS11 SYNRG RAP1B TBK1
AKAP13 PIK3C2B NUP98 SCFD2 NMRAL1 PLOD2 KIF5B PPIL2 LAPTM4B TFDP2 CENPP GATA3 SCML1 FAF2 ZHX2 PLXDC2 MAP3K1 CDR2 NSMCE2 SCUBE2 DIP2B MCCC1 SDK1 SLC20A2 AHNAK
SNU13 SIL1 PDZRN3 ERG28 KATNIP KLHL20 DLC1 RPS9 CARS1 SERINC3 SRSF9 ZER1 PUM2 VPS26C EFR3A COP1 NR4A3 TTC19 KRT18 DDX5 BNIP3L TATDN1 TRMT2B TNKS2

Gene list: MCF7 LENALIDOMIDE 10NM 24H
